Atazanavir (sulfate)_HepG2/C3A
Homo sapiens, Harmonizome dataset Tahoe Therapeutics Tahoe 100M Perturbation Atlas

Atazanavir (sulfate) perturbation in HepG2/C3A cell line (Tahoe Therapeutics)

Set type: drug perturbation
Association: gene-drug perturbation associations by differential expression of gene following drug perturbation
Measurement: gene expression by RNA-seq

Increased expression (100):
ERRFI1, SERPINE1, PLOD2, FN1, C3, RALGAPA2, SPTBN1, FNDC3B, SERPINA1, AFDN, ITGA2, LRRTM4, PABPC1, P4HA1, DDIT4, HNRNPA1, VEGFA, MYH9, ELL2, DSCAM, WAC, HIVEP2, KIF5B, CCL20, PTPN12,
VMP1, GBE1, SLC2A3, TOP1, PTBP3, DSPP, ABCA5, TNS1, KTN1, ERO1A, CPE, PHF3, LDHA, CDK19, BNIP3, MCL1, NAP1L1, ACTR3, MAP3K2, PRELID2, INSIG2, SMAD3, ID2, HLF, IGF2BP2,
JMJD1C, NDRG1, GPAM, SOD2, FOXN3, TNFAIP3, BHLHE40, PICALM, SLC38A2, MACF1, APLP2, MED13L, RPL3, MYO1B, EPAS1, HIF1A, RAB6A, SLC6A14, PSME4, FOXO3, DYRK1A, MALT1, DHRS2, OPTN, GOLGA4,
MAN1A1, KIF13A, FOXO1, SETD5, CAMTA1, NACA, PPIG, CRLS1, PCGF5, HERC4, UBA6, HOOK2, WDFY2, ANXA5, RSRC2, DIAPH1, KCMF1, KDM6A, KIF1B, ARFGEF3, CNOT8, HELZ, STRN3, GDF15, RLF

Decreased expression (100):
EHBP1 FBF1 AKAP12 MAML2 IGF2 GPC6 GMDS SERPINA3 FTL TIMP1 CP ZBTB20 HSPA5 MAGI2 GPC3 RERE SCD SOX5 CNKSR3 FRMD5 APOA1 TMEM123 FARP1 OSBPL10 EML4
NPAS2 RPS24 SRGAP1 AMBP TRIM26 A2M SYN3 PTPRM PTPRG AHSG DST CDK6 NHSL1 IGF1R APOA2 STAT1 TM4SF1 SCN9A HSP90AA1 TCF12 PDLIM5 RPL23 DLC1 MATN3 HSP90AB1
GCLC LRMDA ARL6IP1 DHRS3 PARD3 TMSB10 SELENOP ABCC2 PTCHD4 SLC16A3 TNFSF14 RAPGEF5 UBASH3B DNAH17 FOXP1 ITGA1 RPL12 MAPK8 TPT1 PDIA3 ZFHX3 MCU ROCK2 RNF128 CTDSPL
KRT18 ARF1 STAU1 HDLBP UTRN CAMK2D RRBP1 PEG10 MAP4 FBXW7 SOX6 ASAP1 AK1 GNB1 SCN1A PATJ APOE FAF1 RPS6 DDX5 ARL15 RPL38 SEPTIN7 MX2 ROBO1
